Silenced gene: CYBRD1
Species: Homo sapiens
Database: CM4AI KOLF21J CRISPRi Gene Perturbation Atlas, Harmonizome

Up-regulated genes (219):
ABCA9, ACSBG1, ACTL10, ACTR5, ADAD1, ADH1A, ADRB3, ALDH2, ALDOB, ALOX5AP, AMTN, AOC2, ARHGEF9, ATP4A, B3GNT5, BAP1, BATF, BMP5, C3orf80, C8orf90, CAMKMT, CCDC198, CCDC68, CCR8, CD164L2,
CD6, CD80, CDCA7, CDH10, CEP55, CFAP46, CHRNB4, CIMIP1, CIMIP2B, CITED2, CLCF1, CLDN16, CLEC14A, CLEC4C, CLEC7A, CLEC9A, CNTRL, COPS7B, CPA2, CPLANE1, CXCL13, CXXC4, CYP4B1, CYP4F22, DCUN1D1,
DDB1, DDX4, DHRS4, DMP1, DMRTB1, DNAJC5B, DSPP, DST, DUSP8, DYDC1, EFCAB3, EHMT1, EIF4H, EMP1, EOMES, ERAS, EXT1, FAM222B, FAM89A, FCGR2A, FDXR, FNDC3B, FREM1, GALNT5, GASK1B,
GATA1, GC, GDF7, GK3, GPR156, GPR20, GPR21, GPR61, GRXCR2, GYPB, HHLA2, HIGD2B, HORMAD1, HTR1B, HTR6, HTRA4, IL1B, IL36R, IRX5, ISLR, ITK, KCNE2, KCNJ8, KCTD2, KIAA1217,
KIF18B, KLHL33, KLRF2, KRT86, LEPROTL1, LGALS14, LGI1, LINGO4, LORICRIN, LRRC3C, LRRC56, LRRC61, LY6G6D, MAGEA2, MAP3K19, MAP3K7CL, MILR1, MMP13, MS4A6E, MYBPC3, MYCT1, MYO1G, MYOC, MYOT, NBAS,
NCOA2, NOX1, NPAP1, NPIPA3, NT5C1B, NUTM2B, NUTM2D, NWD1, OR1B1, OR2J3, OR5V1, OR7A17, OSR2, OTC, OTP, PAGE4, PCDHA2, PDE6C, PLA2G2A, PLA2G4E, PLA2G5, PLAAT2, PLCH2, PNLIP, PPP1R13B,
PRKCH, PRTN3, PTP4A3, PTPN22, PTPRQ, RAB19, RERGL, RGS12, RGSL1, RHOXF2, RIPPLY1, RTN4R, SCGB3A1, SCPPPQ1, SCUBE1, SEMA6C, SERPINC1, SERPIND1, SERPINE1, SERTM1, SFTPB, SHOX2, SIRPG, SKOR1, SLC15A4,
SLC22A11, SLC6A13, SLCO6A1, SLFN14, SPINK2, SPINK4, SPINT3, SPNS3, SREBF1, SSMEM1, STH, STMND1, STOML3, SUN3, TARBP1, TAS2R19, TAS2R46, TAS2R50, TBATA, TBX3, TCEA3, TDRD6, TFAP2A, TIMELESS, TLDC2,
TMEM121, TMEM176A, TMEM238L, TMEM80, TMPRSS11D, TRHDE, TTC36, TUBA3E, TUBB1, USP17L2, USP53, WDR49, ZCCHC4, ZNF3, ZNF521, ZNF611, ZNF76, ZNF831, ZNF99
